Organism: Homo sapiens
Source: Harmonizome dataset Tahoe Therapeutics Tahoe 100M Perturbation Atlas
Set type: drug perturbation
Association: gene-drug perturbation associations by differential expression of gene following drug perturbation
Measurement: gene expression by RNA-seq

Increased expression (100):
FN1, VIM, NDRG1, HSP90B1, TMSB10, B2M, EEF2, MT2A, HSPA5, FTL, MYH9, P4HB, GBE1, STC1, PABPC1, ADM, LDHA, GOLGA4, LOC112694756, SPARC, SLC2A3, ENO1, CALR, KCNMA1, TGFBI,
P4HA1, ERO1A, ITGB1, TIMP1, HSP90AB1, RPS6, FAM13A, SERPINE1, VEGFA, EIF1, HLA-B, HSP90AA1, INHBA, RPS19, RPL37A, ACTG1, PRRC2C, TRIO, HILPDA, COL6A1, TPI1, RPS3, KTN1, RPS12, CSDE1,
PKM, PDIA3, REV3L, SRRM2, PPP1R15A, PCBP2, CALU, BNIP3L, RPLP1, RBPJ, YBX1, MSN, PTMA, MMAB, FMNL2, HLA-A, FLNA, ENO2, RACK1, LMNA, RPS8, UBA6, RUNX1, ALCAM, ZNF292,
LGALS1, RPL23, RPL18, RPL3, ADAM9, RPL19, HNRNPA1, ARRDC3, SLC6A6, CD44, TNFAIP3, PDIA6, RPL9, ETS1, RPL5, HELZ, RPL7, OGA, GARS1, NUP58, HIVEP2, FBN1, TMF1, TTC3, AKAP9

Decreased expression (100):
- NALF1 (NALCN channel auxiliary factor 1)
- PRKG1 (protein kinase cGMP-dependent 1)
- HMGA2 (high mobility group AT-hook 2)
- MMP1 (matrix metallopeptidase 1)
- OXR1 (oxidation resistance 1)
- PITPNC1 (phosphatidylinositol transfer protein cytoplasmic 1)
- ADGRB3 (adhesion G protein-coupled receptor B3)
- ADAMTS12 (ADAM metallopeptidase with thrombospondin type 1 motif 12)
- PDE3A (phosphodiesterase 3A)
- RAI14 (retinoic acid induced 14)
- ASPH (aspartate beta-hydroxylase)
- GLIS3 (GLIS family zinc finger 3)
- PAPPA (pappalysin 1)
- ADAMTS6 (ADAM metallopeptidase with thrombospondin type 1 motif 6)
- EXT1 (exostosin glycosyltransferase 1)
- COL1A1 (collagen type I alpha 1 chain)
- ABI3BP (ABI family member 3 binding protein)
- DIAPH2 (diaphanous related formin 2)
- AHNAK (AHNAK nucleoprotein)
- EMP1 (epithelial membrane protein 1)
- RFX8 (regulatory factor X8)
- FRMD4A (FERM domain containing 4A)
- VCL (vinculin)
- ZEB1 (zinc finger E-box binding homeobox 1)
- CDH13 (cadherin 13)
- TFPI (tissue factor pathway inhibitor)
- EGFR (epidermal growth factor receptor)
- SASH1 (SAM and SH3 domain containing 1)
- ARHGAP24 (Rho GTPase activating protein 24)
- CLMP (CXADR like cell adhesion molecule)
- NAV1 (neuron navigator 1)
- SAMD3 (sterile alpha motif domain containing 3)
- GAPDH (glyceraldehyde-3-phosphate dehydrogenase)
- NCKAP5 (NCK associated protein 5)
- PRRX1 (paired related homeobox 1)
- DCBLD2 (discoidin, CUB and LCCL domain containing 2)
- KIAA1549L (KIAA1549 like)
- EFCAB13 (EF-hand calcium binding domain 13)
- CCDC102B (coiled-coil domain containing 102B)
- COL6A3 (collagen type VI alpha 3 chain)
- LPP (LIM domain containing preferred translocation partner in lipoma)
- SEPTIN11 (septin 11)
- GREM1 (gremlin 1, DAN family BMP antagonist)
- MAML3 (mastermind like transcriptional coactivator 3)
- TSHZ3 (teashirt zinc finger homeobox 3)
- MBD5 (methyl-CpG binding domain protein 5)
- ARHGAP22 (Rho GTPase activating protein 22)
- MAML2 (mastermind like transcriptional coactivator 2)
- SPRED2 (sprouty related EVH1 domain containing 2)
- ZSWIM6 (zinc finger SWIM-type containing 6)
- SLC4A7 (solute carrier family 4 member 7)
- RAB31 (RAB31, member RAS oncogene family)
- PDE4B (phosphodiesterase 4B)
- IPO9 (importin 9)
- GNB1 (G protein subunit beta 1)
- PDE8A (phosphodiesterase 8A)
- PRR16 (proline rich 16)
- OSMR (oncostatin M receptor)
- COL5A3 (collagen type V alpha 3 chain)
- ITPRIPL2 (ITPRIP like 2)
- DLC1 (DLC1 Rho GTPase activating protein)
- IQCJ-SCHIP1 (IQCJ-SCHIP1 readthrough)
- SPRED1 (sprouty related EVH1 domain containing 1)
- NPAS2 (neuronal PAS domain protein 2)
- HS3ST3A1 (heparan sulfate-glucosamine 3-sulfotransferase 3A1)
- SEMA5A (semaphorin 5A)
- SPRY4 (sprouty RTK signaling antagonist 4)
- AKAP13 (A-kinase anchoring protein 13)
- RNF152 (ring finger protein 152)
- MTAP (methylthioadenosine phosphorylase)
- KLF12 (KLF transcription factor 12)
- BRIP1 (BRCA1 interacting DNA helicase 1)
- EHBP1 (EH domain binding protein 1)
- FUS (FUS DNA/RNA binding protein)
- WNT2B (Wnt family member 2B)
- SIPA1L1 (signal induced proliferation associated 1 like 1)
- RSU1 (Ras suppressor protein 1)
- SGIP1 (SH3GL interacting endocytic adaptor 1)
- PLPP3 (phospholipid phosphatase 3)
- RASAL2 (RAS protein activator like 2)
- CHSY3 (chondroitin sulfate synthase 3)
- TRPS1 (transcriptional repressor GATA binding 1)
- PDE7B (phosphodiesterase 7B)
- ZFPM2 (zinc finger protein, FOG family member 2)
- ZBTB20 (zinc finger and BTB domain containing 20)
- CRK (CRK proto-oncogene, adaptor protein)
- ARB2A (ARB2 cotranscriptional regulator A)
- SENP5 (SUMO specific peptidase 5)
- TANC2 (tetratricopeptide repeat, ankyrin repeat and coiled-coil containing 2)
- MTERF1 (mitochondrial transcription termination factor 1)
- CDK14 (cyclin dependent kinase 14)
- NRP1 (neuropilin 1)
- RHOQ (ras homolog family member Q)
- CRADD (CARD and death domain containing adaptor protein)
- STARD13 (StAR related lipid transfer domain containing 13)
- VTI1A (vesicle transport through interaction with t-SNAREs 1A)
- EXOC4 (exocyst complex component 4)
- BNC2 (basonuclin zinc finger protein 2)
- VPS13B (vacuolar protein sorting 13 homolog B)
- EPAS1 (endothelial PAS domain protein 1)

Gene set: NVP-BHG712_hTERT-HPNE
NVP-BHG712 perturbation in hTERT-HPNE cell line (Tahoe Therapeutics)
